CPC014 HEPG2 6H-stock2s-79598-10.0
Homo sapiens, Enrichr library LINCS L1000 Chem Pert

Set type: genes differentially expressed after treatment with a drug or compound
Resource: https://clue.io/

Up-regulated or higher (18):
SMC1A, SYNGR3, AMZ2, TG, SH3BP5, ULK2, ASXL2, CDC40, BNC2, HEBP1, PMAIP1, LOXL1, CAPZA2, HLTF, PTK2B, B3GALT1, DNAI2, TNK2

Down-regulated or lower (26):
ABCC6, ABCC8, ACRV1, ADD3, ADGRB1, ANK2, APOA1, BAHD1, BBIP1, BBLN, CD164, CD7, CDC27, COPS7B, DPM3, EPB41L1, ERG, IGFBP1, IGFBP2, ISL1, KDR, LHFPL6, PLSCR1, TGFBR2, WNT7A,
WSB2
